Gene list: Trim24-Deficient Tam B16 Bearing GSE116566 1
Species: Mus musculus
Database: Enrichr library RNAseq Automatic GEO Signatures Mouse
Study: GSE116566
Set type: genes differentially expressed between conditions of a GEO RNA-seq study

Up-regulated or higher (250):
1600014C10Rik, Aacs, Acod1, Acp5, Adgre4, Adora2b, Aifm2, Aldh1l1, Aldh3b1, Aldoc, Ankrd37, Aplnr, Apol7c, Arg1, Arid5a, Atp1a3, BC147527, Bcl2a1a, Bco2, Bglap3, Bst1, Btg1, C1rl, C3, C4b,
C6, Calhm6, Ccl6, Ccr1, Cd300lf, Cd38, Cd40, Cd74, Cdk2ap2, Cept1, Cfb, Chil3, Clec4e, Clec7a, Clic5, Clybl, Cpq, Csf3r, Csrnp1, Cttn, Cyp4f16, Cyp4f18, Dbnl, Dedd, Defb52,
Dglucy, Dnase1l3, Dtx2, Ebi3, Egln3, Emb, F10, F7, Fbxl5, Fgr, Fpr1, Fpr2, Gbp11, Gbp3, Gbp4, Gbp9, Gca, Gcnt2, Gdf3, Glipr2, Gm10693, Gm12250, Gm12411, Gm12435, GM14548,
Gm15931, Gm2a, Gm3436, Gm4353, Gm4735, Gm5431, Gmfg, Gmppb, Gngt2, Gpat3, Gpr141, Gpr171, Gpr35, Gpr84, Gsap, Gvin-ps4, H2-Aa, H2-Ab1, H2-DMa, H2-DMb1, H2-DMb2, H2-Eb1, H2-T24, Hcar2, Hdc,
Herc6, Hif1a, Hilpda, Hk3, Hp, Hspb1, Ifi205, Ifi209, Ifi47, Ifitm1, Ifitm2, Ifitm3, Igsf6, Igtp, Iigp1, Iigp1c, Ikbke, Il18bp, Il1a, Il1b, IL1F9, Il1r2, Il1rn, Il2rg, Il7r,
Irak3, Irgm2, Itgb2, Itgb7, Kdm6a, Krt80, Lilra6, Ltb4r1, Ly6c2, Ly6i, Marco, Mcemp1, Mcub, Me2, Mefv, Mgarp, Mmp13, Mrgpra2a, Ms4a4c, Ms4a8a, Mxd1, Myd88, Nmi, Napsa, Nos2,
Ear2, Nrg1, P2rx4, Padi4, Pglyrp1, Phf11a, Pik3r6, Pilrb1, Pilrb2, Pira1, Pira13, Pira2, Pira2-ps1, Pirb, Pla2g4a, Pla2g7, Plac8, Plbd1, Prdx5, Prelid2, Prr5l, Prtn3, Psmb10, Psmb8, Psme2,
Ptger2, Ptgs1, Ptgs2, Pygl, Rasgrp1, Retnla, Rgcc, Ripor2, Rnase6, Rnf114, RP23-179K7.3, Rpl19-ps11, Rtp4, Ryr1, S100a9, Samhd1, Samsn1, Sc5d, Scimp, Sectm1a, Selenbp1, Selenom, Sell, Sema4a, Serpina3g,
Siglece, Sirpb1c, Sirpd, Slamf6, Slc16a3, Slc28a2, Slc2a6, Slc31a2, Slc7a2, Slfn1, Slfn2, Smpdl3a, Sod2, Xdh, Sp140l1, Spint1, Spon1, Srgn, Stat2, Tap1, Tap2, Tapbp, Tarm1, Tgtp1, Tgtp2,
Thbs1, Themis2, Tifa, Tifab, Tlr12, Tmprss11b, Tmsb10, Tmsb10b, Tnfaip2, Tnip3, Tor3a, Trem1, Trex1, Trim30b, Trim30c, Uba7, Ube2l6, Ugt1a2, Upp1, Usb1, Usp18, Vhl, Vill, Wdfy1, Zbp1

Down-regulated or lower (250):
Hmmr, Fads3, Tent4b, Cd276, Rnf144b, Tgfbr1, Kif20b, Mdc1, Cdk1, Cenpc1, H1f5, Apoc4, Nedd4, Gm20589, Ms4a14, Mbp, Hnrnpab, mt-Nd4l, H1f2, Cx3cr1, Top2a, Ski, Mcu, Gas2l3, Tanc2,
Clspn, Rcc2, Nktr, Stab1, Rb1cc1, Mybl2, Mthfd2l, BC022960, Nusap1, Pcdhgc3, Nav1, Pald1, Cenpe, Ncapg, Usp24, Plp2, Lig1, Tyrp1, Itpkb, Snx30, Mvb12b, Trip6, Sfpq, Gm8355, Kdelr3,
Plec, Slc6a8, Serpinh1, Jmjd1c, Iqgap3, H1f4, Abl2, GM20721, Ctbp2, Cep128, Nrp2, Atad5, Prkar2a, Ncor2, Tut4, Nr1d2, Tpbgl, Dapk1, Prrc2b, Ptov1, Sparc, E2f8, Smarcc1, Gm28437, Nsd2,
Sardh, Igfbp4, Zdhhc8, Sec22c, Gtf2i, Gm12918, mt-Nd4, Ccdc34, GM21897, Reps1, Slc24a5, Insr, Usp36, Msl3, Ca6, Kif15, Rpl14, Sgce, Chac1, Fkbp9, Sh3pxd2a, Hapln1, Ipo7, Incenp, Zfp280d,
Gm14434, Chek2, Ncapd2, Arid1b, BC005561, Esco2, Myo5a, Gm38317, Pif1, Rock2, Cop1, Nav2, E2f7, Cit, Nanp, Prps2, Rusc2, Ttc3, Ppfibp1, Nr1d1, Glrb, Fam149a, Slc38a2, Uty, Gm6542,
Slc7a1, Tmsb4x, Plekhg3, Dbf4, Chaf1a, Cad, Insl3, Hccs, Pabpn1, Smg6, Megf9, Eif2s3y, Ctnnd2, Sgo2a, Bhlhe41, H3c15, Kdm5d, Fosb, Spsb1, Mmd, Timp2, Eif4ebp3, Sun2, Trim47, Pik3c2a,
Mroh1, Pola1, Peds1, Spen, Ccna2, Knl1, Rps12-ps3, Cyp2j6, Sbf2, Rdh10, Rtn4, Uck2, Hnrnpl, Ube2c, Arl4c, Gm15950, Nasp, Gclc, Rbbp6, Dcdc2c, Acer2, Paqr4, Mical2, 2900026A02Rik, Wnk1,
Chka, Vat1, Rapsn, Proser1, Prc1, Itsn1, Aspm, Mki67, Stil, Epha3, Mef2c, Ptpn21, Rps27a-ps3, Baiap2l1, Pdap1, Ctla2b, Fmn1, Maml3, Cdr2l, Nptxr, Luc7l2, Kctd3, Fgf21, Dennd2c, Ercc6l,
Dhx9, Kpna2rt, Tmem245, Foxm1, Gnl3, Trim28, Slc38a6, Hbb-bt, Cdk2ap1, Pde3b, Ankrd11, Pals2, Rab34, Prmt2ip, Ect2, Hnrnpd, Gm4617, Ckap4, Arhgap33, Mbd6, Inf2, Scaf11, Tspan12, Tlr8, Itga6,
Tlr7, Atad2, Cbx5, Iqgap2, Sgsm2, Upf3b, Mast3, Rreb1, Maz, Gna12, Pole, mt-Atp6, mt-Nd1, Tfdp2, Tns1, Fmnl3, Ddx3y, Kif24, Serpinf1, Nfic, Kmt2c, Syne1, Gdf15, Olfml3, mt-Nd3
